Gene list: K562 TRICHOSTATIN A 1ΜM 24H
Species: Homo sapiens
Database: Enrichr library Sciplex Drug Perturbation Signatures 2025
Set type: genes differentially expressed after treatment with a drug or compound
Resource: https://jaspar.elixir.no/

Up-regulated or higher (498):
CPEB4 NFATC3 DENND1B FAM120B UBTF CALR TNRC6C SLC6A8 ESYT1 ST3GAL3 CADM2 ATG10 RO60 TMX4 CCM2 SSR1 DTNBP1 CLCN3 TRIB3 RTN4 MBD5 ZCCHC7 SEC23IP VRK2 PHF21A
ITPR1 EXOC2 FAM222B HLCS CTSB BLVRB MEF2C GALNT15 NEK7 ARHGEF11 HM13 ATP5F1B ASAP1 TLN1 GNGT1 KIAA2013 RPS18 COPB1 P4HA1 RPL5 ZBTB40 VEGFA ACER3 SORCS1 CBR4
KRT18 DHTKD1 CELSR2 SEC11A VMP1 MYLIP ZNF791 ATXN7L1 TPRA1 LGR4 PHF14 ZNRF1 PTP4A2 BHLHE40 PPM1E NPEPPS FBXO46 TMEM120B PLIN3 STAT3 SORT1 ACVR1 GATAD2B GSTO1 HERC4
CLNS1A EXOC6B SIPA1L3 SFTPA2 HIP1 MINK1 ACTG1 NLRP1 TMEM65 RIPOR3 RPL15 BAZ2B ST6GAL1 UAP1 SCAF11 VPS13B PRKRIP1 DBF4 REV1 QTMAN BUB1 ARHGAP18 SMC6 KANSL1 PRKCB
ARL15 RNF217 CLCN5 PCSK6 F11R EEF2 ATP5MC3 METTL23 FHIT NPC1 SCN9A PTK2 SASH1 OAZ1 TRMT10C PPP2R5E MTDH PPP3CA SLC35B4 PDIA6 ADAMTS14 CCND3 SLC1A5 OSBPL5 NACA
GYPE CASTOR2 FNIP1 TNFRSF1B UEVLD MAP4K3 KYNU PTGES3 DNM1 CDT1 PHAX BICD1 LTBP1 TTC3 RAD51B MED15 COTL1 SLC25A1 ANKRD46 DNAJC5 BTBD7 DDX10 KIAA1328 TWSG1 USO1
ZFAND6 GALNT6 ATM JAZF1 BARD1 RPS29 OSTM1 RPL23A DMTF1 JARID2 CORO1C NEO1 GMPR APOBEC3C LYZ KMT5B THOC2 DUT SLC25A37 ARHGAP35 ZFPM1 RPL28 KCNC3 TNPO1 VPS13C
GAD1 UBN1 SPPL2A PKM UBE2R2 NPRL3 DNAI4 ADGRE2 TNIK ACSM3 RNF2 ITGA5 LRIG2 TRIM56 SYP RPS6KA3 CAP1 DENND1A ATRN UHMK1 IL6ST RELN CLYBL ANAPC10 PEAK1
ASXL2 CAVIN2 DHX33 ITPR2 TATDN1 LRCH3 ELAPOR2 UBR3 SLC25A25 PPT1 ZNF207 TMEM165 YIPF5 EPB41 MBOAT7 FBXW8 ESYT2 MECP2 MMP12 BRWD1 CYRIB USP54 LTBP4 SQLE VPS39
HEPH PPP1R9B NUCB1 NUCB2 ETNK1 ERC1 ATP8B4 RARS1 HLTF NCOA3 ZBTB20 MICAL2 CMBL LCLAT1 KIAA0586 NUP62 OS9 COL1A1 PDE4D ACTR2 SZRD1 MYB TMEM164 PRKCQ IPO9
ABCC4 HBA2 EPHB6 TSPAN5 FAM178B XIAP UBC SH3BGRL3 HS2ST1 NDUFS1 ACVR1B HERC2 GALK2 KRT8 MECOM ATP6V1H PGM2L1 SCMH1 ELOVL7 PPARGC1B HBG2 PTPRJ TUSC3 RRBP1 PDCD6IP
KIF20B DDIT3 ALDH1A1 HSDL2 CREB3L2 UBE2H MYO9B NDC80 CDC42BPA PCMTD1 HILPDA CANX CTNNA1 CEBPZ CENPB TANK RAI14 USP40 CAVIN1 RPS27 LMBR1 BCL2L1 ATP6V1G1 TBC1D5 CASS4
CHAF1A TUBB4B RAPGEF1 YWHAQ AHNAK DLG1 CPOX STX6 ZNF618 THRB ZKSCAN1 CLSTN1 RPS16 TRIM27 NR2F2 TRIP12 SLC20A1 TAFA2 FBP1 NADSYN1 CR1L TPM4 COPB2 ABCB10 DMXL2
HSPG2 CFAP161 TRIM44 NIBAN1 AHI1 XXYLT1 HDHD3 FTL CYP24A1 TK1 NES MACC1 FLT1 IQGAP1 SORBS1 BBS9 STXBP5 CPNE7 MFGE8 TANC2 TNKS2 ZSWIM6 PABPC1 KRT19 SCAP
NOSTRIN VIM LLGL2 ATP6V1A CXXC5 RPRD1A RALGPS2 HNRNPUL1 GOLIM4 F8 RPS6 RHCE ZFP36L2 POFUT4 CRPPA RPLP1 ABCC5 SPTAN1 ARHGAP25 ESRRB CEP350 STX8 DCAKD MAN1A1 PPP3CB
COPA DNASE1 URI1 PIK3C2A HBE1 FGD6 PMEPA1 STRBP CPSF3 YARS2 GRIK1 PIK3CB MAP1B TBC1D7 NOL9 PPM1F DOCK8 EPRS1 ZFR SCAND3 PARD3 UBE4A SCARB2 RAB33B TOGARAM1
MAP7 RPL23 CFH ACD TUBB ZNF280C CLHC1 UBE2E3 RPS6KC1 SETX DPM2 RPS5 ANO10 SNTB2 UBE2E2 OSBPL6 MARCHF3 INVS HSPA5 BCAS3 FOXO3 CELF2 PPP1R16B YY1 SLC27A2
CMIP NKAP NCOA7 LIMS1 KLHL8 SQSTM1 NUSAP1 CMC4 HBG1 HBS1L TGFBR3 MAU2 MRPL13 AGR2 NUCKS1 VAPB MGAT5 PRRC1 OSBP BSG RNF168 CALU SLC12A2 CUL3 RAB11FIP1
QRSL1 MICU1 FN1 KLHDC10 SRP54 WIPI2 H2AZ2 SDCCAG8 WDHD1 PSMA5 OPHN1 CRTAC1 SKAP2 NPL KMT2A PCM1 TYW1B RPSA ZNF609 PBX1 RIOK3 ST8SIA6 ZMYM4 AHCYL1 HIPK2
BMP2K FNDC3B EXTL3 ITSN1 RESF1 KLHL13 PLCL1 APLP2 ALOX5 NAV1 DSG2 CALN1 USP8 PPCDC CEP162 HIVEP1 SIRAL2 PLD3 PRKCA ANXA4 TCF7L2 TIMP1 MYO3B

Down-regulated or lower (498):
EIF3B M6PR GRB10 RDH11 HSP90AB1 ACAP2 CAPZB CLASRP LRIF1 ABI1 MAP2K1 PTH2R NDUFAF2 ANAPC5 NUDT3 NUP42 RABEPK CHD9 SEC61A1 CMSS1 EIF5B TMEM131 TAF15 POLR1B CDK6
RHOBTB3 RCC1 AGO2 ZEB2 MAD1L1 STEAP1B NETO2 PCDH9 PIAS2 CABIN1 SCAF4 NSD1 PDSS1 KDM3B ZBTB35 SBF2 DIAPH1 RAB3GAP1 SRRM2 AATF ADGRE5 TET1 RBBP6 ZFPM2 ATP5MC2
PIK3R4 EIF4E PRRC2A DDI2 CKAP2 METAP1 FDPS TPST2 CDR2 MTHFD1L PUS7 NCOA4 NCOR1 IKZF4 KPNA4 LIN28B PLEKHA5 CFAP251 TCF12 NR2C1 RAB7A SPIDR CDC25C UQCRH DDX46
OCIAD1 SRPK1 RSRC1 DDX50 CNKSR3 TTI1 MEIS2 BBX POLA1 NEDD4L CD2AP SETD5 RRAS2 TANGO2 HERC1 R3HDM1 BCOR LATS1 GOLGA4 WDFY3 MZT2A MLXIP ARHGAP11B LSM14A IPO7
TMEM116 GSTK1 RPS6KB1 SINHCAF NGLY1 CUX1 CSDE1 SLC20A2 DDX1 SCLT1 KRI1 PHACTR4 TIMM17A PPP2R5C SMG1 ASH1L RANBP10 CLTC USP7 ELOVL5 STK24 RAB18 GK5 EIF3I EP400
DARS1 NUP188 YES1 ANKRD11 TMOD3 PPIL2 CTBP2 ASPM OXNAD1 AFDN ACTN4 HACD3 SLC25A16 PRR14L TNRC6B PHKB DCAF6 FAF1 USP34 GDNF SHTN1 TMEM181 TGFBR1 KDM2A PPP1R12B
SSBP2 RPS8 SMAP2 SLC25A12 ARIH2 FAM193A DCHS2 AIG1 CNTNAP2 LRP8 MYO18B FGF13 RERE ANKRD27 UBP1 SCARB1 CPSF2 SH2B3 ITCH LMNB1 WDR33 RRM1 CHD4 P2RX1 TP53BP2
NSUN2 AGPAT5 ANK1 SYNJ2 MBNL2 CHD3 AHCYL2 GTPBP2 ABCA3 FBXO28 SPAG9 SMARCA2 ECPAS WNK1 GLYR1 PSMF1 TNRC18 ILRUN NMU BPTF SUPT16H CLASP2 HDLBP ZNF106 INTS7
RPL22 NNT FUCA2 CEP295 RNF115 SFSWAP ANGPT1 GLUL PAN3 MAST2 MTF2 MKI67 SERBP1 CERT1 CCDC88A SLC7A11 AGPS BMPR1A MFN2 RBSN ZYG11A RSL1D1 USP15 TRMU RBBP7
COG5 PTPN7 GATAD2A RMDN3 METTL15 SAFB2 MOB1B UBE4B EFCAB14 SCAMP3 DLGAP3 CDKAL1 ZNF644 SMAD3 FANCI CENPF IGF2BP3 SMCHD1 TAOK1 GAN NUP210 VAPA HADHA NAP1L4 FRYL
CENPP SAMD4A CCNI DHRS3 BLTP1 IGF2R DGLUCY ZFYVE16 CNBP NFIA ZCCHC14 CREBBP MACF1 CSE1L VASP LUC7L3 PCMT1 HSPD1 NCAPG2 USP48 HMGA1 DCBLD2 MAP3K5 WDR12 UBR4
CHST11 GSPT1 TMEM63A RBM15 DPY19L4 MRPS27 CDC14A MUSK UBA2 GLRX3 RHAG PPIG ACACA GBE1 SP3 BCAP29 ENO1 BCR GYS1 SLC35F2 NPLOC4 RAB27A NDUFS4 HAPSTR1 TCOF1
CTSC SCAF8 GRB2 SLC39A14 TFDP2 AFF1 CSPP1 FKBP8 EZH2 EIF4G1 LPCAT3 EIF2S2 KDM2B CDIN1 NF1 RCCD1 GTF2H1 LRP5 MAML2 WDR70 CDC45 NSD2 BUD23 PPP6R2 TFF1
ELOF1 EFR3A DIP2B BCAT1 EIF2B3 PRRC2C RHOT1 RBM20 SPC24 SOX6 UBR1 LARP1 GPBP1L1 TRPM7 CPED1 QSER1 ACLY UXS1 BLM SMG5 SERPINA2 NR6A1 SLC8B1 PPP6R3 KMT2C
SLC2A3 ADAM17 KPNB1 HECTD4 CCDC57 MDN1 DMXL1 ARID1B TRRAP STRN3 SETD2 MCM10 LETM1 LAPTM4B ARHGAP21 EP300 CNOT1 ATAD2B E2F3 DDX54 ANKRD17 HMBOX1 LIMA1 NSUN4 KNTC1
BICRAL INTS9 ERI3 ZDHHC14 AGAP1 NDUFS6 PAAF1 ENSA MED27 RNASE3 TNFRSF10A DNAJC11 RTN3 SLC6A6 MRTO4 OSBPL3 RAB28 MTMR3 CDC42SE2 BAZ1A RBM6 PUM2 GOLT1A TNPO3 SIN3A
ZNF292 MAPK1 IMMP2L CSNK1A1 TBCA RNF213 FAF2 CHEK2 SLC39A11 DEK STT3B NDUFS5 PRP4K GAPVD1 PSMA1 ZNF638 AP1G1 NUDC NUP160 DROSHA MAP4 VPS13A CNOT10 FOXP1 ALG13
WRN HSP90AA1 GPATCH8 SLMAP ADGRV1 SLC22A23 NKTR PMPCA DGCR2 ODR4 SF3A3 PDCD6 BAZ1B ACADM MCM7 RABGAP1L TAF3 TTC27 PLCD1 H3C4 KATNIP ADD3 CEP152 USP32 SLC25A21
CEP170 RPN2 TRAP1 PRKAA1 POM121 SLF2 PRAME FSCN1 EYA3 ATXN2 RBPJ ENOSF1 MAP3K20 AFG2A REV3L TIAM2 PPP1R12A MTCL2 HSP90B1 PDS5A CRKL TSPAN14 HARS1 PACS1 OLA1
TCF25 TUFM NT5DC3 PLEKHM2 LDLR NAA50 ADCY7 PKP4 DYNC1LI2 SMARCC1 RAB5A ADAMTS3 FAM168A CAPRIN1 PPM1G ABL1 UBN2 GALNT5 MON2 PRKDC WAC NUP205 PARK7
